Perturbed factor: Mef2c (DataSet_11_079)
Species: Mus musculus
Database: KnockTF
Method: differential expression after knockdown or knockout of a transcription factor or cofactor; direction is not given

Most changed genes, in the source's order (500):
Sfrp2 Inmt Akr1c14 Ranbp3l Chrdl1 Pi15 Lbp Ces2c Dpt Slc1a3 Hgf Ptgfr Fbln7 Clca2 Sack1b Efhd1 Gpx3 Atp9a Sfrp4 Clcnka F3 Adh1 Omd Serpinb9b Il2rg
Tspan32 Apoe Hdac9 Fgf7 Igsf10 Hs3st1 Aoc3 Cd55 Pde7b Igfbp2 Gas6 Cmah Mcpt8 Tspan7 Egr2 Plcg2 Dync1i1 Lpl Emb Vgll2 Phex Slc6a2 Lgals3bp Unc5c Ptn
Or4a66 Nrn1 P4ha3 Fat4 Lrrn1 C1ra Cd28 Kng2 Id3 Upk1b Bmp6 Efnb2 Fgd4 Asb14 Dsg3 Ca9 Cyp1b1 Spon2 Pdgfra Slc44a4 Ccr9 Cilp Plxdc2 Dnm3 Tmem184a
Gprin3 Lgr5 Ccl7 Sfn Ces2g Myoz1 Pla1a Cmbl Elmo1 Add3 Masp1 Pramel52-ps Wnt10a Slc40a1 Grhl3 Angpt4 Myl2 Greb1 Ca3 Art1 Efcab3 Spire2 Tm6sf1 Ccl11 Rasgrp3
Mmp16 Kcnn3 Cxcl12 Bace2 St6gal1 Gbp8 Pdlim1 Gas7 Rassf3 Npr3 Fzd4 Ugt1a5 Rrad Ddc Tppp3 Slc16a2 Cfh Ccl8 Prrg4 Ablim2 Tnfsf18 Tmem86a Vcam1 Fmo2 Lbh
Phyhd1 Yipf7 Chn2 Trabd2b Fgf10 Xdh Map2 Tecrl Serpinb9g Rnf150 Pcbd1 Dhrs7c Podnl1 Fam180a Serpine2 Cda L1cam C1rl Cnn1 Lpcat2 Raet1d Serpinb6b Adamtsl3 Myh8 Idi2
Tead2 Isx Prkg1 Aqp1 Svep1 Nptx1 Cyfip2 Il12a Cd34 Sod3 Syn1 Mgst3 Rgs4 Gjb3 Slc26a7 Klhl33 Thbs2 Efna1 Duoxa1 Rundc3a Cpm Mfap2 Ctla2b Themis Etl4
Ugt1a9 Rorb Srgap1 Fbln1 Stra6 Dhrs3 Dnase1l3 Pmaip1 Tlr2 Atoh8 Pclo Ppp1r3a F11r Ctsc Il33 Tnfsf15 Or8u10 Acsf2 Krt19 Gpr15lg Stap1 St8sia2 Cxcl14 Npy1r Loxl3
Ins2 Lix1 Fst AU021092 Tnfrsf1b Sema6c Thsd7a Loxl4 Igf1 Mgll Fxyd1 Palmd Sh3rf2 Pappa Ush1g Mybpc2 Tubb3 Krt80 Dgkg Txnip Klf4 Tspan13 Sfrp1 Csf2rb Cd24a
Scn7a Htra1 Sema3c Ppil6 Mylk2 Nos1 Papss2 Edn1 Aebp1 Apol9b 4930503E14Rik Ano5 Ano1 Tnfrsf19 Col12a1 Cd36 Ly6c1 Nkd2 Ms4a8a Fam81a Mfsd6 Pde3a Gpha2 Cebpa Kazald1
Pin4 Slc7a2 Gpd1 B4galt4 Slc5a7 Klf2 Bcl3 Hbegf Cxcr4 Itga10 Bmpr1b Myo1d Chst13 Fgfbp1 Calml4 Tmc3 Ndrg2 Gjb4 Gbp4 Rapgef3 Lrrc1 Slc25a23 Sv2b Inhba Aff3
Actn2 Abra Osr1 Gxylt2 Plag1 Htr2a Stc2 Smarca2 Angptl4 Ca6 Adamts4 Tmem200a Foxred2 Inpp5j Nxf7 Cxcl5 Tgfbr3 Slc5a3 Armcx4 Gstm1 Mss51 Slc13a1 Sparcl1 Arhgap29 Wdr89
Map3k7cl Rhou Gjd4 Or4a78 Zfp521 Nxf3 Grem1 Gas1 Aplp1 Plscr4 Gulp1 Or2y10 Klf12 Lrrc39 Cxcl16 Col18a1 Adamtsl2 Slco5a1 Osmr Tnc Sort1 B3galt2 Klhl30 Emilin2 Scara3
Pcdh1 Tmem45a Il4ra Lamb3 Tril Hapln4 Sucnr1 Vmn2r51 Myh4 Mmp2 Spock2 Bend6 Alox5 Tspan15 Sema3f Fxyd5 Adam8 Rbpms Plxnd1 Dctd AU018091 Apol9a Serpine1 Gstm2 Il1r1
Col14a1 Grik2 Apbb1ip Tuft1 Adamts14 Lrtm1 Apbb1 Aldh3a1 Heg1 Arf2 Fas Lctl Tagln Tgm2 Mri1 Tslp Psd3 Itga6 Naaa Rnf144b Man2b1 Grb10 1700031F05Rik Ablim3 Cd53
Gprasp2 Serpinb8 Rbm3 Tspan33 P2rx6 Fam78b Lrrc26 Neu2 Cd109 C1ql1 Snai1 Vmn2r25 Serpina6 Cdyl2 Naip6 Plau Dusp6 Gnao1 Hoxc8 Rgs2 Zfp704 Atp1b2 Krt14 B3galt5 Tmem176b
Pi16 Ltc4s Prok1 Nceh1 Phlda1 Cpa4 Sorcs2 Chn1 Anpep Siae Nfkbia Matn2 Cpt1a Myo1b Try10 Efemp1 Pdgfd Actg2 Cx3cl1 Cypt2 Whrn Cimap1c Taf9b Fgfr2 Urm1
Xaf1 Npas2 Cpne8 Ppm1e Casq2 Axin2 Mapt Ptgs2 Snx22 Pax7 Ddit4l Adarb1 Fbxw7 6430548M08Rik Enpp3 Aldh1a3 Pacsin1 Slc2a4 Catsperg1 Med28 Dkk3 Sncaip Errfi1 Aim2 Vmn2r69
Csrp3 Cbln1 Nrxn3 Abat Htr1b Slc2a6 Nrg1 Enpp1 Zdhhc15 Fgfr4 Igfbp3 Dusp9 Eeig1 Colec12 Gk5 Bmp4 Aspn Nck2 Usp13 Thbd Slc10a3 Or51a25 Srpk3 Hspb8 Eps8
Kitl Alpk3 Tbc1d2b Hs3st3a1 Plcd3 Pgf Cdkl5 Itgb8 Il7 Klk1b26 Gbp11 Tex16 Cdh13 Cadm4 Fkbp11 Tnfsf9 Camk1g Pde4d Rnf149 Arhgap24 Wfs1 Pbx3 Best3 Xylb Aamdc
